# ADL-5859

Organism: Homo sapiens
Source: Enrichr library LINCS L1000 Chem Pert Consensus Sigs
Set type: genes differentially expressed after treatment with a drug or compound
Resource: https://maayanlab.cloud/sigcom-lincs/#/Download

Up-regulated or higher (247):
DHCR7, RBM15, MYL3, NBEAL2, DPT, MTUS1, SLBP, FADS2, DHRS2, SPRR1B, NFAT5, EZR, MSMO1, PNPLA3, MMP9, LY6D, SYNE1, MYBPC2, NKG7, IFI27, GATA4, KLK5, EEF1A2, FADS1, SCGB1D2,
TSPAN13, CKM, LGALS3, CNOT4, RAB29, PEG3, THBS4, HIC2, TXNIP, UGCG, HMGCS1, TFF3, CA12, CLU, CCL19, MYH2, F2RL1, ZNF185, IPO7, IFI6, CLIC3, HSPA2, NT5E, KDM6A, PDLIM5,
FASN, WDR47, NDUFB7, FXYD3, CALML3, DNM1L, KLK8, DSG3, SFN, KRT16, SYBU, PHTF2, TIMM17B, SMS, HSPA1A, MME, CXCL2, RAB11FIP1, MYL1, NAV2, PUDP, CXCL14, RGL1, SPRR1A, CXCR4,
FERMT2, NDRG1, NFATC3, TMEM50B, KLHL41, IGF1, KLK11, PPP1R13B, CXCL9, ERG28, STK10, CAV1, DPEP1, TGM1, NPIPB3, GNG12, BTG2, HELLS, CASP2, SFRP1, RNMT, KLK6, RRAD, TCAP, PRR4,
FST, MYBPC1, SLC25A1, FHOD3, CRCT1, LRCH4, GALNT11, FRMD4B, CXCL13, DICER1, CRYAB, NPEPL1, CYP26B1, IL32, TMT1A, E2F2, CILP, SPRR2B, ANKRD12, BCAR3, IVL, SMPX, ARHGAP29, MUC5B, DYNC1H1,
GAS7, SMC1A, FLRT2, TBX3, TMEM41B, HAL, ALOX15B, CST7, KLF6, SQLE, CKS2, CAPN3, IDI1, HSD17B7, ALDH1A3, DHCR24, ABCC4, CCNG2, SFRP4, KLK7, ADIRF, CKMT2, SCGB2A1, CDH1, MTCL1,
EPHB2, OPN3, LDLR, SDF2L1, ZBED2, ATP6V0D1, SCUBE2, RHCG, WSB1, TP63, SERPINB5, JUP, SERPINF1, CLEC11A, GPR137B, NCAPD3, HOXB6, KLK10, KRT8, EIF1AX, TNNI2, MITF, ACSL3, NSDHL, SLC12A2,
INSIG1, VNN1, PTGER4, CHMP6, SCGB2A2, ACAT2, HSPB8, MYL2, TNNI1, HILPDA, SELE, MYOM2, SELENOP, BIRC3, VDAC1, IGF2BP3, MX1, SLC2A6, MT1HL1, LSS, GADD45B, FERMT1, KRT23, CYP51A1, MYOT,
PTPN13, MT1E, STAR, RDH11, FLNC, RTN2, ANKRD10, JPT1, TNNT1, MT1H, TNNT3, SCD, HMGCR, IL17RB, PTHLH, STK39, KRT14, NCALD, PDGFRL, S100A14, SPARCL1, HSPA4L, CRP, FDFT1, TCAF1,
SCML1, COL15A1, AKAP12, HOPX, PEBP1, TTN, FGFBP1, SLC6A8, MAOB, CABIN1, FKBP5, CRELD2, COL14A1, RLN1, COLEC11, CSRP3, KRT5, LPCAT1, CAV2, KRT6A, ZBTB18, PKP2

Down-regulated or lower (246):
ACP6, AKR1C3, ALCAM, ALDH3A2, ALOX5, ALOX5AP, ANOS1, ANXA1, ANXA10, APOC1, AQP3, AQP9, ARF4, ARHGEF3, ARL4A, ARNT2, ASNS, ASS1, ATF4, ATP10A, BAG1, BASP1, BCAT1, BHLHE41, BMP4,
BRINP1, BTG3, C5AR1, CADPS2, CASP10, CCPG1, CCR1, CD14, CD300A, CD302, CD40, CD55, CD74, CDC42EP3, CDH2, CDH6, CDK19, CDK2AP1, CEBPB, CEMIP, CHAC1, CHI3L1, CKAP4, CLDN10, CLEC7A,
CNR1, COG2, COL9A2, COPS7A, CPB1, CPD, CPS1, CRK, CSGALNACT1, CTNNA2, CTSS, CXADR, CYP1B1, DCAF10, DDX3Y, DHRS9, DKK2, DNASE2, EFHC1, EGR2, EHF, EIF1AY, EIF2S2, EMX2, EPB41L4B,
ERGIC3, EVI2A, FAM171A1, FCER1A, FCGR2A, FCGR2C, FGF13, FGR, FKBP11, FOXG1, FPR1, FPR3, FXYD5, GABRP, GASK1B, GGCX, GGH, GIMAP6, GLIPR1, GNAS, GOLT1B, GPC4, GPM6A, GREM1, GRIA2,
HLA-B, HLA-DQA1, HNMT, HPSE, HSD17B11, HSD17B6, ID1, IFITM3, IFNGR1, IFRD2, INAVA, INPP5A, IRAK3, JTB, KCNN4, KCNS3, KDM3A, KDM5D, KIF20A, KIF3B, KLF9, KRT7, KYNU, LCK, LGR5,
LIMCH1, LITAF, LMO2, LRIG1, LY96, LYPD1, MAL, MAN2A1, MAP3K5, MICAL2, MNDA, MOCOS, MS4A4A, MTMR11, MUC16, NACC2, NAMPT, NECAP1, NIPA2, NMU, NPTX2, NPY1R, NR2F1, ODAM, OLFM4,
OLR1, ORAI3, PAPSS1, PBX1, PCBP2, PCK2, PCSK1, PGAP3, PID1, PLAAT1, PLAC8, PLAT, PLAUR, PLBD1, PLPP3, PODXL, POSTN, PPP2R2B, PRKCA, PROM1, PRUNE2, PSAT1, PSCA, PTGS2, PYCR1,
QPCT, RAB13, RAB23, REG3A, REXO2, RGS10, RGS4, RNASE1, RNASE6, RNF130, RPN2, RPS4Y1, RTN1, S100A10, S100A8, S100A9, S100P, SCARB2, SCD5, SDC2, SEC24D, SEMA4C, SH3BP4, SIRT3, SLC22A4,
SLC25A13, SLC5A6, SLC7A1, SLC7A11, SLCO1B3, SLPI, SMARCA2, SORBS2, SOX11, SPCS1, SRPRA, SSBP2, ST14, STC1, STK38L, STUB1, TGFBI, TGM2, TLK2, TLR4, TM4SF1, TMEM127, TMEM158, TMSB15A, TNFAIP6,
TNFRSF11B, TNFSF10, TP53, TPBG, TREM1, TRIB2, TSPAN31, TXNDC9, UAP1, UFC1, UGGT1, USP7, VLDLR, VOPP1, XYLT1, YBX3, YIPF5, YWHAB, ZHX2, ZIC1, ZNF512B
